Set: HD Grade 2 Markers In Human Cerebellum (HG-U133A) GSE3790
Species: Mus musculus
Database: Enrichr library HDSigDB Mouse 2021
Study: GSE3790
Set type: gene signatures collected for Huntington's disease research
Resource: https://www.hdinhd.org/

Genes (49):
Ntrk2, Rsrp1, Itpkb, H2aj, Dusp5, Sox9, Tmem47, Sema3g, Id4, Gja1, Tjp2, Glul, Sh3glb2, Ryr3, Zbtb16, Cnr1, Erbin, Rhobtb3, Ddit4, Ifitm2, Srsf5, Etv5, Nfkbia, Cyp26b1, Cirbp,
Crym, Ifitm1, Dusp4, Dclk1, Slc17a7, Lamb1, Nt5dc2, Etnppl, Arg2, Scg2, Aqp4, Zp2, Bhlhe40, Vsnl1, Gfap, Hspb8, Pde10a, Slc5a3, Nr4a2, Bbox1, Egr4, Slco4a1, Aqp1, Cd44
